# NFE2L2 KO MOUSE GSE39629 CREEDSID GENE 2196

Organism: Mus musculus
Source: Enrichr library TF Perturbations Followed by Expression
Set type: genes differentially expressed after knockdown, knockout, mutation or overexpression of the named gene
Resource: http://www.ncbi.nlm.nih.gov/geo/

Up-regulated or higher (171):
Abcc9, Abra, Acta1, Actn2, Actn3, Adamts19, Alas2, Alox15, Alpk3, Angptl1, Arl13a, Art1, Atp2a1, Atp2b2, B4galnt3, Bhlhe22, Bmp2, C1qtnf2, C1qtnf3, Cacna1f, Cacng1, Calcb, Camkv, Casq1, Cavin4,
Ccdc110, Ccl8, Cebpd, Chrna9, Ckmt2, Cldn22, Cmya5, Cnga3, Col6a5, Cpa3, Cttnbp2, Ctxn3, Cxcl10, Cxcl13, Cxcr6, Cyp2e1, Dnajb3, Dsc3, Dsg3, Dyrk4, Eef1a2, Epyc, Ermn, Fam180a, Fam181b,
Fam227b, Fbxo39, Fcrl5, Fcrl6, Fer1l4, Fgd5, Foxg1, Frzb, Fxyd7, Gabrr2, Gna14, Gpr171, Gpr27, Gpr45, Gprin1, Gucy1b1, Gzma, Hjv, Hmgcll1, Hnmt, Hs3st3a1, Hsfy2, Hspb3, Il17c, Il18r1,
Il1a, Ina, Itgbl1, Jsrp1, Kcna5, Kcne5, Kcnj10, Kcnj12, Kcnj15, Kcns1, Kcnv1, Klhl41, Krtap3-3, Lipc, Lrrc2, Lrrc55, Lrrtm3, Lrtm1, Mageh1, Mal, Mks1, Mlph, Mrc1, Mss51, Mtmr7,
Mybpc1, Mybph, Myh2, Myl1, Mylk4, Myot, Myoz1, Myzap, Nap1l5, Ncr1, Nkd2, Nlrp5, Npy6r, Olah, Olr1, Opcml, P2ry12, P2ry13, Pcdh20, Pgam2, Pgk2, Plac8, Pln, Ccn3, Pmaip1,
Ppp1r3a, Prdm8, Prg4, Prkcq, Cap1, Pvalb, Pygm, Rbm45, Rel, Rgs6, Rgsl1, Rpl3l, Rragb, Rspo3, Rtp4, Sack1b, Shisa2, Slc5a8, Slc6a14, Sowaha, Sowahb, Sox10, Spdef, Sprr2f, Steap4,
Sucnr1, Thbs4, Timd4, Tmem132c, Tmem215, Tnfaip8l3, Tnnt3, Tox3, Trdn, Trim63, Trpc3, Trpc6, Txlnb, Ucma, Uox, Vnn1, Vwa3b, Wnt2, Wnt8a, Xcl1, Xirp2

Down-regulated or lower (135):
Pld5, Nxph2, Fancd2os, Adad2, NR1I4, Fgg, Pla2g10, Adgrl4, Aim2, Pdgfb, Kng1, Mgst1, Snx31, Gcsam, Cenpc1, Klhl4, A1bg, Kcnf1, Carmil3, Slc25a19, Rnf182, Vsx1, Cldn11, Ambp, Caps2,
Chrna2, Abca13, Fbxo24, Gstm3, Cpa1, Dsc1, Lrrc34, Nfe2l2, Spry3, Gstm1, Klhl14, Dmrt2, Atp9b, Abcc2, Pou3f4, Ahsg, Serpina11, Anxa3, Pof1b, Pip5k1b, Myl10, Brinp3, Ptgr1, Nuf2, Mab21l3,
Cbr3, Gsta3, Nat1, Bricd5, Cimip2a, Piwil4, Acot6, Gpr12, Serpina5, Fsbp, Lyzl1, Kcnv2, Asic2, Cxcl3, Sostdc1, Myt1l, Clec12a, Ypel2, Coq3, Gstp1, Nobox, Baat, Mia2, Ticam2, Rasgrf2,
Spaca1, Gclc, Resp18, Ifnb1, Ptpn20, Pparg, Mff, Cldn16, Lhfpl3, Pate4, Tafa1, Mcc, Slc24a1, Pcdh10, Adgrb3, Atp10b, Bcl2l10, G6pc2, Hoxb5, Kcnk2, Trim31, Cdc123, Elovl4, Nol4, Nqo1,
Spp2, Lgals12, Hormad2, Epha10, Smcp, Zswim2, Acsm5, Pmp2, Tmem232, Peg10, Gkn2, Lmntd1, Tmprss11e, Cox7b2, Esd, Ccdc60, Chrm2, Pebp4, Iqsec3, Hamp, Tmprss4, Mcmdc2, Pip5kl1, Oxtr, Chrdl2,
Tmem132d, Slitrk5, Tinag, Plg, Mmp12, Nrg3, Cldn8, Mroh9, Dpysl4, Shisal2b

Study: GSE39629
